# Rotundine

Organism: Homo sapiens
Source: Enrichr library LINCS L1000 Chem Pert Consensus Sigs
Set type: genes differentially expressed after treatment with a drug or compound
Resource: https://maayanlab.cloud/sigcom-lincs/#/Download

Up-regulated or higher (243):
CD36, SRP72, GUCY1B1, GAS1, MGLL, PRDX2, CRIP2, APH1A, ACTB, MB, TGFB1, EIF4EBP1, MARCKSL1, S100A7, POLE3, CDK1, ADH5, TPGS2, LAMP5, IL15, HLA-DQB1, SGCB, RARRES2, HLA-DRA, SLC2A4RG,
G0S2, POLE2, ENOPH1, CA4, POLR2I, LPAR1, MOB4, DACT1, CCK, CNIH1, SST, RBM3, E2F2, STEAP1, PLS3, OAZ1, CTSS, CASP1, SPIN1, SLC39A8, MED28, LPL, CILP, PCLAF, ID3,
PAK1IP1, PYGM, CADM1, SDC2, RAP2A, IFITM3, CXCL14, GPX3, CSTA, CLEC7A, HTRA1, TRAPPC6A, CHP2, CCL2, CASP3, CD52, ELOC, MAB21L2, HSPA2, PYCARD, GOLT1B, EBAG9, MATN2, LXN, PLAC8,
DEPTOR, GREM1, PTGIS, PEX2, PLPBP, PDE2A, GUK1, SRPX2, PLEKHF2, PRKAR2B, SCGB2A1, FABP4, GCG, EIF5A, THBS2, ARMCX1, PXMP2, AZIN1, PLN, RGS3, RSL24D1, CREB3L1, GPR37, DNAJB14, MAD2L1,
MRPL20, RPA3, PRR5L, TMEM38B, ABHD6, FABP5, SDHD, CDKN2C, RMDN1, IFRD2, ADH1B, GGH, IDS, CDC20, SIVA1, B4GALT6, PIGP, CDKN3, PSMC6, ESRP1, EREG, MRPL22, AIMP1, CASP8, COMP,
TMEM165, POSTN, RPL35, IDO1, MYH11, MRPL15, BIRC5, HBB, NR1H2, GALNT6, FOXG1, RBP1, NR1D2, CA2, DKK1, NSG1, LAT2, MAGEH1, LGALS1, TYROBP, GAPDH, CGRRF1, ZFPM2, UBE2E1, DYRK3,
PRPF4, RNASE1, TSPYL5, EEF1D, IDH2, S100P, S100A8, TXNL1, CALR, SELENOT, NUSAP1, DMAC2L, CYP2J2, CD69, LMNB1, ENC1, HOPX, LMCD1, COPS4, BAX, NLGN4X, ZNF652, TXNDC9, DCUN1D4, CDCA4,
MYL12A, COX5B, PNKP, NUDT9, CRABP1, AMIGO2, IFITM1, SNRNP25, RPRD1A, CYC1, EIF4E, PPP2R3C, GTPBP8, TMF1, MDFIC, TCF21, HSPA8, AASDHPPT, GATM, TMEM14B, LEFTY1, TMX1, THBS1, CD48, PRDX4,
ICAM2, PLGRKT, CTSZ, ITGAE, SGCE, ZFAND1, TMEM176B, DSE, AP1S1, HSBP1, YIPF5, SDC1, AP1S2, ROBO1, COMMD8, AKR7A2, MRPL13, ATP6V0B, TSPAN13, DES, SELENOW, FKBP14, ARPP19, MNAT1, TPBG,
LYPLA1, LSP1, PRR7, LY86, TNFAIP6, PPP4C, RGS10, MFAP5, TMPRSS4, TNNC1, TNNT1, NREP, TAGLN2, ACP5, TIMM9, RPL26L1, HBD, LYZ

Down-regulated or lower (247):
ABAT, ACACA, ACADVL, ACTN1, ACVR1B, ADAMTS1, ADO, ADRB2, AGT, AHCYL1, AHNAK, AHSG, AIFM1, AKAP1, AKAP8L, ANKRD11, ANKRD28, APOB, APOD, ARG2, ARHGAP12, ARHGAP29, ARL8B, ATP6V1D, AZGP1,
B4GALT5, BASP1, BCL6, BMS1, BRD2, BRD4, C1QL1, C2CD5, CACNA1D, CCNL1, CCNL2, CDK5RAP3, CDKN1A, CDS2, CEP70, CFB, CHD9, CHGB, CHST15, CIAO3, CLDN1, CLU, COBL, COL4A5, COL5A2,
CPS1, CRISP3, CXCL13, DDIT4, DEFB1, DHCR24, DIAPH1, DLG5, DLL3, DNAJA3, DNAJC12, DNAJC6, DNMBP, DYNC1H1, EDEM1, EHD3, EIF3A, EIF4G3, EIF5B, ELOVL5, ERBB4, EXOC7, FASN, FGG, FN1,
FOXC1, FUBP1, GABBR1, GLA, GNA11, GOLGA8A, GOLGB1, HAL, HIC2, HNRNPA1, HPN, HSD17B4, ID4, IGF2BP3, IGF2R, IGFBP1, IGHMBP2, IKZF1, IL17RB, IL6R, IRS2, ITGA3, JAG1, JAK1, JMJD1C,
KAZN, KCNJ16, KCNK3, KCTD3, KIF13B, KIF1B, KLHL21, KMT5B, KRT15, KRT17, KTN1, LAMA3, LAPTM4B, LARP4, LEF1, LGALS3BP, LGR5, LRP4, LRRFIP1, LSS, LTBP3, LUC7L3, LUM, LYST, MACF1,
MAN2A1, MAPKAPK2, MBOAT7, MED13, MET, MICAL1, MID1, MS4A3, MST1, MT1G, MTCL1, MUC1, MYB, MYH10, MYO10, MYO5C, MYOF, NASP, NAV2, NBPF10, NCOA1, NCOA6, NEDD4L, NINL, NKTR,
NOTCH2NLA, NPDC1, NPIPA1, NUMA1, NXF1, NXF3, P2RY13, PACSIN2, PAEP, PANK2, PARP4, PBXIP1, PDGFRA, PDZK1, PDZK1IP1, PGGHG, PIK3CB, PILRB, PLAAT3, PLAGL2, PLTP, PNN, PPFIA1, PPL, PXDN,
RBCK1, RBM47, RBM6, RBPJ, RERE, RETREG1, RGS2, RNF167, RRBP1, RSRP1, RTN3, SCGB2A2, SCN3A, SCPEP1, SCUBE2, SDC4, SERPINA1, SERTAD2, SETD5, SHTN1, SIK3, SIRT3, SLA, SLC22A5, SLC25A36,
SLC27A3, SLC2A3, SLC39A14, SLC7A1, SLPI, SMARCA1, SNAP25, SNX1, SNX10, SORD, SOX9, SPEN, SPINT2, SPP1, STC2, STX3, SULT1A1, SULT1C2, SYBU, TACSTD2, TAF1D, TARBP1, TAX1BP1, TBC1D8, TCF12,
TGFBR3, THOC2, THSD7A, TIAM1, TKTL1, TLR4, TNFSF10, TRIO, TUG1, UBR4, UPF3A, UPF3B, USP47, VCL, VEGFA, ZBTB16, ZC3H11A, ZFP36L2, ZMYND8, ZNF395, ZNF638, ZSWIM8
